SLC1A7
Homo sapiens, Harmonizome dataset LINCS L1000 CMAP CRISPR Knockout Consensus Signatures

solute carrier family 1 (glutamate transporter), member 7.  (NCBI Entrez Gene Database, 6512)

Link: https://ncbi.nlm.nih.gov/gene/6512
Set type: gene perturbation
Association: gene-gene associations by differential expression of gene A following perturbation of gene B
Measurement: gene expression by L1000 assay

Increased expression (249):
KRT19, TBX2, DKK1, ADGRG6, TPD52L1, PPP1R3C, MAL, HSPB8, CYP1B1, LCP1, MOXD1, ADI1, FCN3, VNN1, C7, ATF3, KRT13, FGG, HSPA1A, CYP4B1, PSCA, GATA6, TNNC1, RGS4, GULP1,
TFPI, NEBL, ANXA10, CARHSP1, SPINK1, ALDH1A3, IFIT1, GNAS, LGALS13, LAMP3, DCN, DNAJA3, PTGER4, LUM, TXNDC9, SCGB1A1, S100A10, ALOX5, ANGPT1, CD52, TGM2, FRS2, TACSTD2, SPRR3, CYB5A,
MAGEA3, PROM1, GNG11, SVIL, WASHC4, GPM6B, NPR3, DYNLL1, CTSH, TSPYL5, SLC38A2, GUCY1A1, RHOBTB3, IFI44, TXNIP, PITX1, EFEMP1, LTF, SRPX, WWC1, MSMB, CASP8, L1CAM, CD55, NIBAN1,
CXCL8, FABP7, ECM1, AOPEP, CXCL12, SLPI, MBOAT7, ISG15, PLLP, IFIT3, MCL1, TAGLN2, ID1, SERPINB8, PODXL, TFPI2, HERC5, KCNS3, SFTPC, PFDN4, PKIA, NPY1R, EVI2A, SEMA5A, GABRP,
VLDLR, ADAM10, EEF1A2, AOX1, MME, FGB, PARD3, EIF5, CHI3L2, C6, KYNU, MATN2, OLFML2A, PPL, IL7R, IFI44L, TMSB15A, IFI16, CSRP2, MB, MFAP3L, AHR, C4BPA, PLSCR1, AMOTL2,
EHHADH, CCNG1, SGK1, ENO3, LAMB1, CLEC7A, MEIS1, COQ8A, MX1, MITF, MID1IP1, SLC1A1, AP1S2, LY6E, PDE10A, CDKN1A, TNNT1, RND3, CNPY3, HLA-DQA1, TTN, FZD6, HACD3, TDO2, ABHD4,
FOXD1, PSAP, MYO1B, BPIFA1, CRP, CEP15, IFIT2, VCAN, DEFB1, MYL1, CHPT1, MBL2, IFI27, DHRS2, EMP2, RAD54B, MYOF, DLD, NOTCH2NLA, KCNJ15, RRAGD, CYP2A6, HTR2B, NUSAP1, MECOM,
NRIP3, CLU, TSPAN31, IL6ST, DSG2, BST2, ARMCX1, BAX, PLEKHA5, OLFML3, NR2F2, DEPP1, GPRC5A, CX3CR1, CD82, MARCHF7, GSTA1, THBS1, OPHN1, AQP3, FGA, ARAP2, ARL6IP1, STK26, RIPK4,
FMO2, MYBPC1, SERPINB4, TBC1D9, BLNK, ABAT, EGFL6, RTN2, SAMHD1, CYBA, SAMD9, NAMPT, SLC35E3, PMAIP1, STAC, GPR37, ANKRD28, MX2, LOC105375355, ARPP19, NXN, RBMS1, NMD3, TMEM45A, TNFSF10,
SLN, FAS, CRISPLD2, SCUBE2, YME1L1, SNAI2, TFRC, H2BC5, FABP6, FOSL2, SS18, PIEZO2, ETS2, KMO, ADH1B, MYOT, NELL1, CPS1, FOXC1, AZIN1, MICB, ATP2B1, SMPDL3A, RIDA

Decreased expression (249):
COMP, SIRT3, TRAPPC3, CXCL14, NRN1, TIMP3, ITM2A, SNAP25, PDGFD, SCGB2A2, DHRS11, OLFM4, SCGB1D2, PCNA, RNASE1, DEGS1, COL9A2, E2F2, APOD, MSX1, NTRK2, FCGBP, COPS7A, AOC1, CTSZ,
SUSD6, CEBPA, GNA11, MMP9, AGAP1, PIP, MICAL2, TFF3, UGT2B17, FABP1, LIMA1, MFAP5, PPFIA1, TLN1, KRT14, KRT81, STEAP1, PLAU, PAK1, HMG20B, SLC26A3, RCAN1, CYFIP2, KLK5, NOVA1,
ANKRD10, MCOLN1, CASP10, AMDHD2, FKBP9, ELP1, ASRGL1, CAB39, GRIA2, SMTN, GGCT, COL1A2, MYO1D, MUC2, GALNT6, MT1E, CCND2, ATP6V0E2, SLC7A1, CEACAM7, FASN, REG3A, TPI1, CLCA1, PCK1,
STK32B, RNF19B, IGLL1, GOLGA3, PER2, TBC1D16, C1QA, PDLIM4, SCGB2A1, LAMC2, UAP1, CHN2, MT1X, POSTN, PHB2, RNF43, MAST4, KIF1B, IL2RG, CDH17, RPS4Y1, BMERB1, NFKBIE, TPSAB1, SLC25A14,
GOLGA8H, HOXC10, ABCG1, CAMK2N1, POP5, CRYL1, DSG1, CDC42BPB, RSAD1, SI, TIMP4, ADAMDEC1, ALDH1A1, TCTA, COL6A2, POU2AF1, PARM1, ENO2, LOC283683, CDK2AP2, DCTN3, NKX2-2, HYOU1, SYT1, MEP1A,
ZG16, VAMP1, ARID1A, GALNT1, OGFOD3, CALR, SLC25A13, CDS2, COL18A1, COL17A1, REG1B, TLCD3A, GALNT11, SOX9, CHI3L1, CRIP1, TXLNA, FCGRT, PWWP3A, NECTIN3, DHDDS, TACC1, SPRR1B, INSM1, DGCR8,
ABHD14A, SFN, PCOLCE2, PTPRA, HNRNPL, ATP1A1, ENOPH1, NINJ2, TNFRSF17, DSC1, PCSK1N, GPD1L, MS4A12, LRRC59, MCTP2, SPOP, C1QTNF3, MMP3, SDF2L1, PPA2, CYP26B1, DPM3, TMEM176B, NEK3, PTMS,
MSRA, CXCL9, TMEM135, SLC46A3, MAP7D1, EDN3, ATN1, PCCB, REG1A, NDUFA9, MED22, NVL, USP12P1, CCL4, RABAC1, ZMYM2, FAM131A, CCDC92, UAP1L1, C1QB, PLGRKT, POLR1D, CANT1, CAPN15, MAZ,
TAPBPL, PRPSAP1, FTO, PITPNC1, ARL4A, SDC3, KPNA6, TRAF3, GOLIM4, NUDT4, SDHAF3, CHGA, ARID4B, VPS16, STT3A, GCG, TBX3, PJA1, CLTA, GMPPA, ANGPT2, AIM2, KRT20, MLEC, HEPH,
SPINT2, THYN1, SATB2, MMP1, SAMM50, CDK5RAP3, LINC01278, NSD2, CTSK, ECI2, MTA1, GALNT10, SLC25A1, FAM50A, NUCB1, CALML4, MS4A3, LRRC19, GRHPR, VARS1, IFITM1, SLC25A22, TNFRSF25, CDC45
